Organism: Homo sapiens
Source: Enrichr library LINCS L1000 Chem Pert
Set type: genes differentially expressed after treatment with a drug or compound
Resource: https://clue.io/

Up-regulated or higher (86):
- AAK1 (AP2 associated kinase 1)
- ADCYAP1 (adenylate cyclase activating polypeptide 1)
- ADH5 (alcohol dehydrogenase 5 (class III), chi polypeptide)
- AFF1 (ALF transcription elongation factor 1)
- AKAP8L (A-kinase anchoring protein 8 like)
- ALDH9A1 (aldehyde dehydrogenase 9 family member A1)
- ANKRA2 (ankyrin repeat family A member 2)
- ANKRD12 (ankyrin repeat domain 12)
- APMAP (adipocyte plasma membrane associated protein)
- ASAH1 (N-acylsphingosine amidohydrolase 1)
- ATP2B1 (ATPase plasma membrane Ca2+ transporting 1)
- ATXN10 (ataxin 10)
- B9D2 (B9 domain containing 2)
- BABAM2 (BRISC and BRCA1 A complex member 2)
- BAHCC1 (BAH domain and coiled-coil containing 1)
- BAP1 (BRCA1 associated deubiquitinase 1)
- BEX4 (brain expressed X-linked 4)
- CCDC106 (coiled-coil domain containing 106)
- CCL25 (C-C motif chemokine ligand 25)
- CCND2 (cyclin D2)
- CDC14B (cell division cycle 14B)
- CDH3 (cadherin 3)
- CDHR1 (cadherin related family member 1)
- CEP72 (centrosomal protein 72)
- CFH (complement factor H)
- CLEC2B (C-type lectin domain family 2 member B)
- CLN3 (CLN3 lysosomal/endosomal transmembrane protein, battenin)
- CLU (clusterin)
- DDB1 (damage specific DNA binding protein 1)
- DICER1 (dicer 1, ribonuclease III)
- DNTTIP2 (deoxynucleotidyltransferase terminal interacting protein 2)
- EIF4B (eukaryotic translation initiation factor 4B)
- ENPP1 (ectonucleotide pyrophosphatase/phosphodiesterase 1)
- EP300 (EP300 lysine acetyltransferase)
- ERLIN1 (ER lipid raft associated 1)
- ESR1 (estrogen receptor 1)
- FAM131B (family with sequence similarity 131 member B)
- FBXO9 (F-box protein 9)
- GABPB1 (GA binding protein transcription factor subunit beta 1)
- H2BC8 (H2B clustered histone 8)
- HAX1 (HCLS1 associated protein X-1)
- HLA-DRA (major histocompatibility complex, class II, DR alpha)
- HOMER2 (homer scaffold protein 2)
- HSP90B1 (heat shock protein 90 beta family member 1)
- HSPH1 (heat shock protein family H (Hsp110) member 1)
- HUNK (hormonally up-regulated Neu-associated kinase)
- HUS1 (HUS1 checkpoint clamp component)
- IGHM (immunoglobulin heavy constant mu)
- JMJD7 (jumonji domain containing 7)
- LUM (lumican)
- MELK (maternal embryonic leucine zipper kinase)
- NPEPL1 (aminopeptidase like 1)
- PHGDH (phosphoglycerate dehydrogenase)
- PHKA1 (phosphorylase kinase regulatory subunit alpha 1)
- PKP3 (plakophilin 3)
- PLXNA1 (plexin A1)
- PRX (periaxin)
- PTK2B (protein tyrosine kinase 2 beta)
- PTPRC (protein tyrosine phosphatase receptor type C)
- REEP4 (receptor accessory protein 4)
- RFX1 (regulatory factor X1)
- RITA1 (RBPJ interacting and tubulin associated 1)
- RPA1 (replication protein A1)
- RPAP1 (RNA polymerase II associated protein 1)
- RREB1 (ras responsive element binding protein 1)
- RTN3 (reticulon 3)
- SERPINB13 (serpin family B member 13)
- SLC25A13 (solute carrier family 25 member 13)
- SMC1A (structural maintenance of chromosomes 1A)
- SOX11 (SRY-box transcription factor 11)
- SPINK2 (serine peptidase inhibitor Kazal type 2)
- ST18 (ST18 C2H2C-type zinc finger transcription factor)
- STIMATE (STIM activating enhancer)
- TAF4 (TATA-box binding protein associated factor 4)
- TFDP2 (transcription factor Dp-2)
- TG (thyroglobulin)
- TMEM230 (transmembrane protein 230)
- TMEM258 (transmembrane protein 258)
- UBQLN2 (ubiquilin 2)
- ZNF451 (zinc finger protein 451)
- ZNF93 (zinc finger protein 93)
- ZNHIT1 (zinc finger HIT-type containing 1)
- ZNRF4 (zinc and ring finger 4)
- ZP2 (zona pellucida glycoprotein 2)
- ZPBP (zona pellucida binding protein)
- ZRSR2 (zinc finger CCCH-type, RNA binding motif and serine/arginine rich 2)

Down-regulated or lower (64):
- CRYAB (crystallin alpha B)
- CTAG2 (cancer/testis antigen 2)
- QTGAL (queuosine-tRNA galactosyltransferase)
- BLOC1S1 (biogenesis of lysosomal organelles complex 1 subunit 1)
- ZNF862 (zinc finger protein 862)
- CTNNA1 (catenin alpha 1)
- POLR2K (RNA polymerase II, I and III subunit K)
- GATA3 (GATA binding protein 3)
- CDC42BPA (CDC42 binding protein kinase alpha)
- ATP7A (ATPase copper transporting alpha)
- EPB41L2 (erythrocyte membrane protein band 4.1 like 2)
- PIK3R3 (phosphoinositide-3-kinase regulatory subunit 3)
- TSR3 (TSR3 ribosome maturation factor)
- DNAH3 (dynein axonemal heavy chain 3)
- DOT1L (DOT1 like histone lysine methyltransferase)
- EPHX2 (epoxide hydrolase 2)
- BAZ1B (bromodomain adjacent to zinc finger domain 1B)
- CA4 (carbonic anhydrase 4)
- SKIC2 (SKI2 subunit of superkiller complex)
- ZNF451 (zinc finger protein 451)
- GM2A (ganglioside GM2 activator)
- HSPA1A (heat shock protein family A (Hsp70) member 1A)
- CTTN (cortactin)
- GABBR1 (gamma-aminobutyric acid type B receptor subunit 1)
- FXR2 (FMR1 autosomal homolog 2)
- FOXG1 (forkhead box G1)
- AOAH (acyloxyacyl hydrolase)
- ARTN (artemin)
- DHX29 (DExH-box helicase 29)
- CEP135 (centrosomal protein 135)
- HDAC6 (histone deacetylase 6)
- ARID1A (AT-rich interaction domain 1A)
- FBN1 (fibrillin 1)
- IER3 (immediate early response 3)
- CDH19 (cadherin 19)
- BLNK (B cell linker)
- ABHD5 (abhydrolase domain containing 5, lysophosphatidic acid acyltransferase)
- ZNF821 (zinc finger protein 821)
- DDR1 (discoidin domain receptor tyrosine kinase 1)
- ACKR1 (atypical chemokine receptor 1 (Duffy blood group))
- GZMB (granzyme B)
- HESX1 (HESX homeobox 1)
- PIK3C3 (phosphatidylinositol 3-kinase catalytic subunit type 3)
- RBM6 (RNA binding motif protein 6)
- CD68 (CD68 molecule)
- ASAP3 (ArfGAP with SH3 domain, ankyrin repeat and PH domain 3)
- ELF4 (E74 like ETS transcription factor 4)
- ATG3 (autophagy related 3)
- C2CD2 (C2 calcium dependent domain containing 2)
- CEP85 (centrosomal protein 85)
- ADK (adenosine kinase)
- GCAT (glycine C-acetyltransferase)
- TLE1 (TLE family member 1, transcriptional corepressor)
- CORO1C (coronin 1C)
- IKBKB (inhibitor of nuclear factor kappa B kinase subunit beta)
- ACYP2 (acylphosphatase 2)
- IKBKE (inhibitor of nuclear factor kappa B kinase subunit epsilon)
- ARHGAP15 (Rho GTPase activating protein 15)
- MAPKAPK2 (MAPK activated protein kinase 2)
- PTPRK (protein tyrosine phosphatase receptor type K)
- RRP1B (ribosomal RNA processing 1B)
- CAST (calpastatin)
- CLTB (clathrin light chain B)
- EFNA4 (ephrin A4)

Gene set: CPC006 THP1 6H-mln2238-10.0
